3d TMX
Rattus norvegicus, Enrichr library TG GATES 2020

Set type: genes differentially expressed in rat or human cells and tissues after a compound
Resource: https://toxico.nibiohn.go.jp/english/

Genes (218):
Homer3, Mal2, Stat5a, Hmgcr, Dipk2a, Pgpep1, Pemt, Abcg5, Id4, Lifr, Adh4, Mmp24, Gls2, Jam3, Eprs1, Ifitm3, Elapor1, Kiaa1671, Ddhd1, Mgat4b, Cep44, Mvd, Aldh1a7, Nectin2, Cxcl12,
Caprin2, Loxl2, Sulf2, Ebna1bp2, Pm20d2, Ogt, Acsm2, Gdf15, Prlh, Sqle, Ifrd1, Por, Id2, Slc43a1, Cidea, C11h21orf91, Plbd1, Aig1, Gde1, Abhd2, Alox15, Ebag9, Gulo, Alas2, Ucp2,
Acer2, Tnfsf13, Tmem106b, S100g, Spon2, Sgcg, Bst2, Pklr, Rsad2, Snrk, Inhbc, Abcb11, Net1, Kctd11, Lgals3, Apoa4, Lrp3, Lgals2, Cyp2f4, Eci1, Sdr42e1, Fdps, Bpnt1, Ptpn3, Echdc3,
Abcc3, Abcb1a, Wdfy1, Dbi, Cavin3, Cryl1, Nrdc, Isyna1, Adh1c, Card10, Adh7, Cyp3a23-3a1, Herc1, Bpgm, Nupr1, Prss32, Slc35d2, Slc3a1, Borcs8, LOC134484068, Stard13, Mdp1, Bkgd, Insig1, Slc22a17,
Sowahc, Trmt9b, Slco1a4, Rsu1, Ca3, Jun, Lss, Klhl12, Ptprs, Ier2, Ahsp, Lyst, Zfas1, Enpp2, Cyp8b1, Srsf6, Sdc1, Psma7, Slc6a13, Gjb2, Agmat, Mt2, Cav2, Fabp5, Acat2,
Cyp3a9, Mturn, Zdhhc2, S100a9, Cdc25b, Ube2o, Ctr9, Dpy19l3, Aplnr, Aldh1b1, Acot2, Hykk, Vav2, Ghrl, Atp1a1, Cyp26b1, Pla2g2a, Pdk4, Paqr9, Hes6, Veph1, Gpt2, LOC501038, Grtp1, Orm1,
Msmo1, Midn, Gypc, Ppp1r3b, LOC102549203, Slc35e3, Hbb-b1, Ephx1, Rbp7, Fads1, Hsdl2, Pla2g12a, Acot4, Slc4a1, Mme, Mmd2, Slco2a1, Pabpn1, Pex11a, Slc5a1, Hsd17b2, Tent5c, Hyal3, Reep6, Gas6,
Acss2, Ugt2b1, Dpt, Rbm39, Thrsp, Galnt11, Tm7sf2, Aqp9, Fpgs, Xiap, Aldh1a1, Abcg8, IGHM, Rbm38, Tdo2, Il1rn, Inmt, Arrdc2, Cyp26a1, Nedd9, Serpina7, Rin2, Scn1b, Cebpz, Slc19a2,
Cyp51, Pikfyve, Sds, Scarb1, Fkbp4, METTL7A1, Pabpc4, Plxnb1, Mknk2, Tnfrsf9, Slc2a2, Cyp3a18, Cyp17a1, Klf9, Apoa5, Afp, Akap8l, Krt6c
